Organism: Homo sapiens
Source: DSigDB
Evidence: expression signature from Connectivity Map microarrays

Up in PC3 cells (1):
GRM8

Compound: sulfadiazine
